Gene set: SH3GLB1
Organism: Homo sapiens
Source: Harmonizome dataset CM4AI KOLF21J CRISPRi Gene Perturbation Atlas
Set type: gene perturbation
Association: gene-gene perturbation associations by differential expression of gene A following perturbation of gene B
Measurement: gene expression by RNA-seq
SH3-domain GRB2-like endophilin B1. This gene encodes a SRC homology 3 domain-containing protein. The encoded protein interacts with the proapoptotic member of the Bcl-2 family, Bcl-2-associated X protein (Bax) and may be involved in regulating apoptotic signaling pathways. This protein may also be involved in maintaining mitochondrial morphology. Alternate splicing results in multiple transcript variants. [provided by RefSeq, Sep 2011] (NCBI Entrez Gene Database, 51100)

Increased expression (236):
TAS2R5, TRH, SERPINA11, NANOS2, YOD1, RAX, DPEP2, CSH2, MUC5B, KCNJ5, PAX9, SLC26A1, ZNF492, NCBP2L, TMEM212, HLF, PTMS, MYO7B, ASB15, SLC5A1, NPAP1, ZNF503, USP26, BATF, SSTR4,
ASPA, JCHAIN, PODNL1, OIT3, RTP3, RTP4, ERAP2, PCDHGA12, PRSS21, RHOJ, CD33, MPL, ATOH7, MYOM3, SPINT3, CA6, SLC39A2, GMFG, TTLL8, TRIM40, NPIPA8, C1GALT1C1L, CRYGB, ZC3H11B, P2RY4,
LOC124905976, HTRA4, SPRR2G, PDF, IQCF3, ASB4, RDH8, BDKRB1, SRPK3, GRAP, TSPAN8, ACER1, VGLL2, WASL-DT, LY6S-AS1, C8orf90, SMIM31, AKR1C8, PLPP3, ANGPTL8, MCHR2, AANAT, GPR33, SPATA22, ABCA8,
MS4A5, OR11A1, C10orf67, CD79A, OR8D4, IL31RA, HPR, TNFRSF19, NXPE2, PCDHB14, OASL, TACSTD2, TLR8, ZG16B, PCDHGC4, GPR85, SAA4, RGS21, MS4A13, CCR3, PIWIL3, TBX3, TPTE, OAS1, KRT17,
CLRN3, BPI, JSRP1, MKRN3, IL25, SLC6A17, HAVCR1, NIPAL4, TAF7L, ARR3, DQX1, TBPL2, OR9Q1, PHOSPHO2, APOF, CLEC18A, OR56A4, KCNA6, C18orf63, WNT10B, MEIS1, C2CD4B, ALDH3A1, C8orf89, CTSS,
CSF1R, LRRC15, ITGB6, SLC36A3, TCAP, SI, P2RX3, C1orf105, LMOD3, MUC13, PRR23A, VWA7, COMP, CHI3L1, PPP1R14D, RGCC, KCNA2, CTSW, TMPRSS13, EPO, GCM2, XCR1, TMEM156, CETP, HEPN1,
MB, LRRC24, SPNS3, LY6G6C, PHACTR3, CIB4, KCNA1, NNMT, NUTM2A, MYOZ2, DRC7, CCDC166, TOPAZ1, CEACAM21, GH1, GNB3, MC5R, ZNF831, HSF4, GML, HEPACAM, DYM, PNLIPRP1, CBFA2T3, P2RY8,
ARL11, FBXO3, TMED5, WNK1, WDR6, NAA50, LY75, RNF4, NTF4, MLLT10, ZNF318, SLC71A2, LCN10, PARVG, ARMCX6, RAB3A, NTN5, KALRN, PCDHGA10, ARID3B, EMILIN2, ABCB10, PILRA, SCN2A, TYMP,
PPP1R12B, ZCCHC18, ASIC1, TULP2, APBB3, ATXN7, MKKS, DUS2, PCNX1, SDK1, PLEKHG3, MAP4K4, WDR73, PELI2, AOPEP, POLN, JKAMP, SYN2, TM2D1, GNMT, PNPLA8, RNF19A, ST6GALNAC6, CADM3, PPA2,
AGTPBP1, WDR48, CLCC1, NUDT13, ARID2, TKT, RUMY1, BSPRY, LONP2, ZMPSTE24, SLC41A2

Decreased expression (118):
- ETV2 (ETS variant transcription factor 2)
- SLC16A3 (solute carrier family 16 member 3)
- PAX6 (paired box 6)
- PLCZ1 (phospholipase C zeta 1)
- LST1 (leukocyte specific transcript 1)
- GBP4 (guanylate binding protein 4)
- EIF2S3B (eukaryotic translation initiation factor 2 subunit gamma B)
- SPDYE16 (speedy/RINGO cell cycle regulator family member E16)
- NPIPB15 (nuclear pore complex interacting protein family member B15)
- ALPG (alkaline phosphatase, germ cell)
- LCAT (lecithin-cholesterol acyltransferase)
- INPP5A (inositol polyphosphate-5-phosphatase A)
- MST1R (macrophage stimulating 1 receptor)
- TLDC2 (TBC/LysM-associated domain containing 2)
- CNTFR (ciliary neurotrophic factor receptor)
- ID3 (inhibitor of DNA binding 3)
- TWIST1 (twist family bHLH transcription factor 1)
- LGSN (lengsin, lens protein with glutamine synthetase domain)
- ATG16L2 (autophagy related 16 like 2)
- ASCL5 (achaete-scute family bHLH transcription factor 5)
- SPINK14 (serine peptidase inhibitor Kazal type 14 (putative))
- SCN7A (sodium voltage-gated channel alpha subunit 7)
- PRICKLE4 (prickle planar cell polarity protein 4)
- SLC13A5 (solute carrier family 13 member 5)
- CPLANE2 (ciliogenesis and planar polarity effector complex subunit 2)
- ERFE (erythroferrone)
- NCAN (neurocan)
- NKX6-2 (NK6 homeobox 2)
- ADCY4 (adenylate cyclase 4)
- DENND2C (DENN domain containing 2C)
- CCDC170 (coiled-coil domain containing 170)
- CHST5 (carbohydrate sulfotransferase 5)
- UTS2R (urotensin 2 receptor)
- ADAM7 (ADAM metallopeptidase domain 7)
- SPINK5 (serine peptidase inhibitor Kazal type 5)
- CFAP119 (cilia and flagella associated protein 119)
- SH3GLB1 (SH3 domain containing GRB2 like, endophilin B1)
- COL17A1 (collagen type XVII alpha 1 chain)
- GPR179 (G protein-coupled receptor 179)
- DPM2 (dolichyl-phosphate mannosyltransferase subunit 2, regulatory)
- NKAPD1 (NKAP domain containing 1)
- ZBBX (zinc finger B-box domain containing)
- KCNJ13 (potassium inwardly rectifying channel subfamily J member 13)
- RAB33A (RAB33A, member RAS oncogene family)
- COL6A3 (collagen type VI alpha 3 chain)
- NPM2 (nucleophosmin/nucleoplasmin 2)
- TEX29 (testis expressed 29)
- MMP3 (matrix metallopeptidase 3)
- TMEM64 (transmembrane protein 64)
- FAU (FAU ubiquitin like and ribosomal protein S30 fusion)
- SPAG17 (sperm associated antigen 17)
- C6orf118 (chromosome 6 open reading frame 118)
- ABCG8 (ATP binding cassette subfamily G member 8)
- RPS12 (ribosomal protein S12)
- RDH12 (retinol dehydrogenase 12)
- SLC5A3 (solute carrier family 5 member 3)
- RIOK3 (RIO kinase 3)
- LOC124902694 (uncharacterized LOC124902694)
- TXLNG (taxilin gamma)
- AGBL5 (AGBL carboxypeptidase 5)
- CDKN1C (cyclin dependent kinase inhibitor 1C)
- C1QTNF7 (C1q and TNF related 7)
- ZNF69 (zinc finger protein 69)
- SBF2 (SET binding factor 2)
- NSRP1 (nuclear speckle splicing regulatory protein 1)
- E2F7 (E2F transcription factor 7)
- ADCY2 (adenylate cyclase 2)
- TAF11 (TATA-box binding protein associated factor 11)
- CCDC60 (coiled-coil domain containing 60)
- LZTS3 (leucine zipper tumor suppressor family member 3)
- CD302 (CD302 molecule)
- MSH5 (mutS homolog 5)
- GINM1 (glycosylated integral membrane protein 1)
- DOLPP1 (dolichyldiphosphatase 1)
- RYR1 (ryanodine receptor 1)
- PTPN7 (protein tyrosine phosphatase non-receptor type 7)
- PHF5A (PHD finger protein 5A)
- ASB14 (ankyrin repeat and SOCS box containing 14)
- ZBTB16 (zinc finger and BTB domain containing 16)
- PRB3 (proline rich protein BstNI subfamily 3)
- CALD1 (caldesmon 1)
- NDUFA3 (NADH:ubiquinone oxidoreductase subunit A3)
- TMED10 (transmembrane p24 trafficking protein 10)
- BCR (BCR activator of RhoGEF and GTPase)
- ANKAR (ankyrin and armadillo repeat containing)
- RPL26 (ribosomal protein L26)
- NDUFA11 (NADH:ubiquinone oxidoreductase subunit A11)
- RASSF3 (Ras association domain family member 3)
- B4GALT4 (beta-1,4-galactosyltransferase 4)
- SHE (Src homology 2 domain containing E)
- ZNF484 (zinc finger protein 484)
- SPRY2 (sprouty RTK signaling antagonist 2)
- TSC22D4 (TSC22 domain family member 4)
- DYNC2H1 (dynein cytoplasmic 2 heavy chain 1)
- RAC1 (Rac family small GTPase 1)
- R3HCC1L (R3H domain and coiled-coil containing 1 like)
- ABHD12B (abhydrolase domain containing 12B)
- LCA5 (lebercilin LCA5)
- CCM2 (CCM2 scaffold protein)
- ZNF354A (zinc finger protein 354A)
- CRADD (CARD and death domain containing adaptor protein)
- XDH (xanthine dehydrogenase)
- PSMG2 (proteasome assembly chaperone 2)
- VPS33B (VPS33B late endosome and lysosome associated)
- UBE4A (ubiquitination factor E4A)
- MDH1 (malate dehydrogenase 1)
- CYB5D1 (cytochrome b5 domain containing 1)
- KCTD13 (potassium channel tetramerization domain containing 13)
- SELENOW (selenoprotein W)
- SACS (sacsin molecular chaperone)
- TOMM22 (translocase of outer mitochondrial membrane 22)
- SPATC1L (spermatogenesis and centriole associated 1 like)
- SLC35G1 (solute carrier family 35 member G1)
- EIF2S3 (eukaryotic translation initiation factor 2 subunit gamma)
- GDF15 (growth differentiation factor 15)
- CBX2 (chromobox 2)
- ZNF221 (zinc finger protein 221)
- ZNF276 (zinc finger protein 276)
